Organism: Homo sapiens
Source: Harmonizome dataset LINCS L1000 CMAP CRISPR Knockout Consensus Signatures
Set type: gene perturbation
Association: gene-gene associations by differential expression of gene A following perturbation of gene B
Measurement: gene expression by L1000 assay

Increased expression (248):
JCHAIN, TSPAN13, FKBP11, EEF1A2, STK10, RAI14, VDAC1, NKG7, CCL5, GZMA, CXCL13, S100P, PRF1, ADGRG6, SKIC8, CCL19, GZMB, TIMM17B, HPRT1, PLS3, SPR, SLC20A1, IL7R, NR2F2, SDC1,
VCAM1, LGALS13, STAT4, RHOF, KRT18, SLC6A8, TSPAN4, GZMK, POLG2, JPT1, MCOLN1, CPT1A, PTCH1, CD320, CXCL12, CST7, MAGEA3, CLIC3, IGLL1, CRISPLD2, GALNT14, TBX2, CD8A, HOXC6, IL2RG,
PRKCZ, MZB1, SORL1, DNAJC12, HOXC10, NPY1R, OPN3, SERPINE2, BGN, MPHOSPH9, P3H4, UXS1, FAM3C, CCNB1, SELL, LTBP4, XIC, SPINT2, SEMA4C, SLC2A4RG, GPRC5A, CCL21, DCK, SLC25A15, KRT19,
RAP1GAP2, MYBL1, ADA, UGDH, LPCAT1, MAGEA12, CD96, IGFBP4, SPINK1, GZMH, PLXNB2, BZW2, GNA11, CTSW, CPA3, FAM50A, AMIGO2, DNASE1L3, DEPP1, SLC39A4, PQBP1, LAGE3, DGKZ, CCN2, KLRK1,
TSPAN7, SMAD7, BCR, RHCG, SLC7A5, TXNDC9, CDC7, GNLY, SIGIRR, CYFIP2, DSTN, TAGLN, ARHGEF18, ISYNA1, ANXA6, SMAD3, CDKN1B, SLC3A1, XYLT1, LCK, RUNX3, IRF4, COG2, PWP1, DLX2,
PDLIM2, AKT1, LAMA5, BACE2, IL2RB, QPCT, GRSF1, BLNK, ACTA2, BAG3, LTBP2, SLC5A6, CHEK1, PCOLCE2, PRR5, NDE1, TLE2, LAMB3, RRM2, MAP3K6, CASP7, AKR7A3, FXYD5, CCR7, ADAM19,
GPR171, GRB14, COL5A2, SHLD2, LEF1, HTATIP2, PPDPF, NUDT1, RHOB, CTSE, ISCU, ACAT1, CCNA2, REEP5, VAMP8, UCKL1, CLEC3B, FDXR, ATG3, ZBTB35, CRY1, DPY19L1, TIMELESS, CRIP2, PRIM1,
MPRIP, RPH3AL, MAGEA1, BRD4, TAPBP, TBC1D31, TMEM131, FHOD1, FAM13A, MXRA7, ABHD10, HOPX, CTBP2, MRPL28, NPM3, IL18, CD247, SYNPO, TNFSF13B, DVL1, PTGS2, MARCKSL1, CHPT1, KRT8, JAG2,
GSTM3, ATP5F1D, LBH, MICALL2, H1-10, FZD2, SEPTIN11, SORBS3, SYCP2, DCPS, TPSAB1, CCNF, TMX4, ADARB1, S100A10, DMTN, RCAN1, TSLIG3A, PTPRCAP, NBEAL2, LYZ, SUPV3L1, TMPO, MAZ, ZGPAT,
CAPNS1, SLC2A1, RABAC1, CD3D, PIN1, AKAP8L, METRN, ALDH5A1, POU2AF1, VPREB1, SRC, SPATA20, ZAP70, NCOR2, GPX7, HLA-DQA1, BAHCC1, NPTX2, ACKR1, CDC25B, POLE2, P2RY14, NR0B1

Decreased expression (249):
CHI3L1 SCGB2A1 RGCC WFDC2 MEIS2 F3 OPHN1 SLC25A46 SCD5 KCNJ2 DLK1 PTN EMX2 TPPP3 ESR1 PRKAR2B RPS4Y1 CXADR SCGB1D2 DCLK1 LRIG1 CSTA TMEM158 C3 NPY
CLEC2B COL1A2 ERBB4 LCN2 FAM107A CPE KLK5 KRT15 SERPINB2 ANOS1 AK4 SDC2 CA2 GJA1 VSNL1 ZIC1 FCGBP LSM5 SERPINA3 CNTN1 MT1M CHI3L2 LOX SLC1A3 ACSL1
CFB EHF MYBPC1 ANKRD10 DPYSL3 SOX17 ATP1A2 GNA13 DOK5 MT1E ETS1 ITPKB MEN1 HNMT EDEM3 NRCAM MOAP1 MXRA5 GASK1B EXOC5 ARID4A VSIG4 BTG2 CCL14 HP
BBOX1 PIP PODXL PALMD MUC16 NIBAN1 LTF GLUL ARMCX1 KCTD12 SCARB2 PTPRO LGR5 HMGCS1 CFI ITGAM TMEM47 MAFB FOLR1 NDP PDE4B CGRRF1 KDM5D AGT VTCN1
ZFPM2 JUNB ALDH3A2 WSB1 DAAM1 ZBTB38 SLN FMOD CLEC5A MIR22HG PAM PEG3 TYRP1 TPD52L1 CDHR1 STC1 DNAJB6 IL1R1 IRS2 SGK1 H2BC5 GPR88 GABRB1 PCP4 IFT57
TSPYL5 ACTG2 NAV2 CALML3 PLPPR4 TACSTD2 RHOBTB3 GPRC5B AUTS2 ARG1 CCDC6 COBL NR4A2 ACKR3 GBP2 TMOD1 PPP1R15A DDX11 ASRGL1 ELL2 RDX FTH1 MAGI2 SOD2 CYP4B1
CD83 PELI1 FUT8 KCNN3 TTN ALB CHRNA3 BEX1 CXCL8 KLK7 SSPN MAGOH MLLT3 APOC2 PPP2CB RTN2 SELENOP C14orf132 PRUNE2 IL6ST CD164 EFHC2 PLEKHB1 PER2 NDFIP1
FGR FRS2 DCHS1 MAF GFAP SGCE TFF3 GABRP KRT23 NUPR1 COLEC12 ACLY TUT7 CCDC86 TOB2 KLK11 CP PTPRD EFNB3 DAPK1 ADAMTS5 ITIH2 SPIN1 ARMCX2 MAPK6
RCBTB2 DMD MAPK10 TWIST1 RASSF2 ELK4 ABAT NOVA1 GALNT12 CTSS TREM2 ANPEP CES1 RAB23 NEAT1 OSBPL11 GBE1 MAOB HAND2-AS1 STXBP6 ADCY2 TMEM45A SLC28A3 PNMA2 STMN2
HK3 HIPK3 ALOX5 NCF1C AZGP1 SNAP25 MT1F PDE8B COL4A5 RNASE2 CRYAB AK1 PEA15 DIRAS3 IFI16 PDP1 SPON1 DKK2 NIPAL2 CADM1 HEY1 PKIA FABP5 CTNND2

Set: PRPS1
phosphoribosyl pyrophosphate synthetase 1. This gene encodes an enzyme that catalyzes the phosphoribosylation of ribose 5-phosphate to 5-phosphoribosyl-1-pyrophosphate, which is necessary for purine metabolism and nucleotide biosynthesis. Defects in this gene are a cause of phosphoribosylpyrophosphate synthetase superactivity, Charcot-Marie-Tooth disease X-linked recessive type 5 and Arts Syndrome. Two transcript variants encoding different isoforms have been found for this gene. [provided by RefSeq, Feb 2011] (NCBI Entrez Gene Database, 5631)
Link: https://ncbi.nlm.nih.gov/gene/5631
